CA-96-KH56_1uM
Homo sapiens, Harmonizome dataset NIBR DRUG-seq U2OS MoA Box Gene Expression Profiles

Dose=1uM, (5R)-3-methyl-5-phenyl-5H-[1,3]thiazolo[2,3-b]quinazoline (Novartis, 10221290)

Link: https://pubchem.ncbi.nlm.nih.gov/compound/10221290
Set type: drug perturbation
Association: gene-drug perturbation associations by differential expression of gene following drug perturbation
Measurement: gene expression by RNA-seq

Increased expression (1):
- SSR4 (signal sequence receptor subunit 4)

Decreased expression (2):
- UCKL1 (uridine-cytidine kinase 1 like 1)
- CCDC97 (coiled-coil domain containing 97)
